CPC010 A549 6H-BRD-K53423944-10.0
Homo sapiens, Enrichr library LINCS L1000 Chem Pert

Set type: genes differentially expressed after treatment with a drug or compound
Resource: https://clue.io/

Up-regulated or higher (172):
ABCA1, ACAA2, ACBD3, ACOT9, ADGRV1, AGO2, AGRN, AHCYL2, AICDA, ALPG, ANKRA2, ANKRD26, APOE, APOOL, ARHGAP28, ARMC6, ARRB2, ASAP2, ASF1A, ASL, ATOSB, ATP2B1, ATP2B2, ATP2B3, ATP6V1F,
B4GALT4, BABAM2, BCKDHB, BCLAF1, BMP3, BTD, BTN2A2, C2orf68, C2orf72, CA12, CALU, CAPG, CASP1, CBLB, CCDC7, CCHCR1, CCNC, CD24, CD40, CEP76, CHD8, CIRSR, CLCN4, CLDND1, CLEC10A,
CNOT1, CNOT8, CNPPD1, COPS7B, COPS8, COX7C, CPA2, CPOX, CST8, CUL4A, CYP2E1, DCAF11, DICER1, DLEC1, DNAH3, DNAH6, DNAI2, DPM2, DRD1, DTNA, DYNC1LI2, EBF2, EDEM3, EFR3B, ENDOU,
EP400, ERBB3, ESR1, FBXL12, FOXN1, FTSJ1, GABRQ, GAPDH, GATD3, GFAP, H2AZ1, HADH, HAVCR1, HEATR1, HEBP1, HEXB, HLF, HLTF, HMBS, HSPA14, HSPG2, HTR5A, HUNK, HUS1, IDH3A,
IDH3B, IFT81, IGFBP1, IMPG1, INPP5B, ITCH, ITGA2B, ITGA4, ITGAE, ITPR3, KCND3, KCNK1, KHDC4, KIF5C, KIR3DL1, KRIT1, KRT19P2, LAMA2, LAMB4, LAMP1, LAMP2, LEPR, LHCGR, LOC644450, LRCH1,
MAP2K7, MAPKAPK2, NABP1, NALF2, NEU2, NKAPD1, NOL3, NOP14-AS1, NOX1, NR0B1, NR0B2, NR2E3, NRCAM, NRF1, NRXN2, NUS1P3, OSBPL1A, P2RY2, PGRMC1, PIGC, PIGF, PODNL1, PPP2R5D, PREPL, PRPF18,
PTPRB, RASGRF1, RECK, REEP5, RETREG2, RNF34, SHTN1, SLC37A4, SOX4, SPAG7, STAC, SUV39H1, SYNRG, TCF12, TGM3, TWF2, ULK2, WBP1L, WSB1, ZNF407, ZNF821, ZNF83

Down-regulated or lower (119):
- GATA3 (GATA binding protein 3)
- SUSD4 (sushi domain containing 4)
- HNRNPH2 (heterogeneous nuclear ribonucleoprotein H2)
- CLN5 (CLN5 lysosomal BMP synthase)
- TFDP1 (transcription factor Dp-1)
- CX3CR1 (C-X3-C motif chemokine receptor 1)
- CACTIN (cactin, spliceosome C complex subunit)
- DBI (diazepam binding inhibitor, acyl-CoA binding protein)
- ADO (2-aminoethanethiol dioxygenase)
- DPF2 (double PHD fingers 2)
- GSK3A (glycogen synthase kinase 3 alpha)
- NMT1 (N-myristoyltransferase 1)
- HFE (homeostatic iron regulator)
- FPR3 (formyl peptide receptor 3)
- PCM1 (pericentriolar material 1)
- DDR1 (discoidin domain receptor tyrosine kinase 1)
- CYP1B1 (cytochrome P450 family 1 subfamily B member 1)
- SF1 (splicing factor 1)
- CCDC40 (coiled-coil domain 40 molecular ruler complex subunit)
- PKP1 (plakophilin 1)
- GATA1 (GATA binding protein 1)
- IDS (iduronate 2-sulfatase)
- TCF3 (transcription factor 3)
- G0S2 (G0/G1 switch 2)
- INPP5D (inositol polyphosphate-5-phosphatase D)
- TCF20 (transcription factor 20)
- ZSCAN12 (zinc finger and SCAN domain containing 12)
- COG7 (component of oligomeric golgi complex 7)
- PSMA7 (proteasome 20S subunit alpha 7)
- GABRA4 (gamma-aminobutyric acid type A receptor subunit alpha4)
- CRYGC (crystallin gamma C)
- HCN4 (hyperpolarization activated cyclic nucleotide gated potassium channel 4)
- SUMO2 (small ubiquitin like modifier 2)
- DENR (density regulated re-initiation and release factor)
- ADIPOR2 (adiponectin receptor 2)
- COG4 (component of oligomeric golgi complex 4)
- PPP1R17 (protein phosphatase 1 regulatory subunit 17)
- ZRSR2 (zinc finger CCCH-type, RNA binding motif and serine/arginine rich 2)
- OSGIN1 (oxidative stress induced growth inhibitor 1)
- TRIB1 (tribbles pseudokinase 1)
- NRIP3 (nuclear receptor interacting protein 3)
- FAM13A (family with sequence similarity 13 member A)
- HIF1AN (hypoxia inducible factor 1 subunit alpha inhibitor)
- HNRNPH3 (heterogeneous nuclear ribonucleoprotein H3)
- LHX1 (LIM homeobox 1)
- CRYGA (crystallin gamma A)
- ZYX (zyxin)
- PEG3 (paternally expressed 3)
- PPIL2 (peptidylprolyl isomerase like 2)
- KRAS (KRas proto-oncogene, GTPase)
- CHRNG (cholinergic receptor nicotinic gamma subunit)
- ZNF93 (zinc finger protein 93)
- ZZEF1 (zinc finger ZZ-type and EF-hand domain containing 1)
- DIAPH3 (diaphanous related formin 3)
- FUT7 (fucosyltransferase 7)
- HGSNAT (heparan-alpha-glucosaminide N-acetyltransferase)
- EGFR (epidermal growth factor receptor)
- ZP2 (zona pellucida glycoprotein 2)
- ARF1 (ARF GTPase 1)
- BMP4 (bone morphogenetic protein 4)
- NR1I2 (nuclear receptor subfamily 1 group I member 2)
- JADE2 (jade family PHD finger 2)
- NPRL2 (NPR2 like, GATOR1 complex subunit)
- ZSCAN16 (zinc finger and SCAN domain containing 16)
- TRIB3 (tribbles pseudokinase 3)
- APOOL (apolipoprotein O like)
- STAU1 (staufen double-stranded RNA binding protein 1)
- FOXF1 (forkhead box F1)
- COQ8A (coenzyme Q8A)
- IPO13 (importin 13)
- BRD4 (bromodomain containing 4)
- GFPT1 (glutamine--fructose-6-phosphate transaminase 1)
- POLR1HASP (POLR1H antisense, pseudogene)
- DUSP1 (dual specificity phosphatase 1)
- FGF5 (fibroblast growth factor 5)
- PLEKHH3 (pleckstrin homology, MyTH4 and FERM domain containing H3)
- IL1B (interleukin 1 beta)
- FLOT1 (flotillin 1)
- DLG5 (discs large MAGUK scaffold protein 5)
- HIVEP2 (HIVEP zinc finger 2)
- DCPS (decapping enzyme, scavenger)
- CRYGB (crystallin gamma B)
- ADGRG2 (adhesion G protein-coupled receptor G2)
- IL13RA1 (interleukin 13 receptor subunit alpha 1)
- CDC45 (cell division cycle 45)
- CREB1 (cAMP responsive element binding protein 1)
- AHI1 (Abelson helper integration site 1)
- AGFG1 (ArfGAP with FG repeats 1)
- APOBR (apolipoprotein B receptor)
- IGFBP3 (insulin like growth factor binding protein 3)
- EBNA1BP2 (EBNA1 binding protein 2)
- PRG4 (proteoglycan 4)
- APPBP2 (amyloid beta precursor protein binding protein 2)
- ANKRD10 (ankyrin repeat domain 10)
- NUSAP1 (nucleolar and spindle associated protein 1)
- NRAS (NRAS proto-oncogene, GTPase)
- RITA1 (RBPJ interacting and tubulin associated 1)
- CASP3 (caspase 3)
- DCAF7 (DDB1 and CUL4 associated factor 7)
- SGCB (sarcoglycan beta)
- ASIC2 (acid sensing ion channel subunit 2)
- GADD45A (growth arrest and DNA damage inducible alpha)
- CALM1 (calmodulin 1)
- CEP164 (centrosomal protein 164)
- JPT2 (Jupiter microtubule associated homolog 2)
- SLC35A1 (solute carrier family 35 member A1)
- DACH1 (dachshund family transcription factor 1)
- PIK3R4 (phosphoinositide-3-kinase regulatory subunit 4)
- CXCR3 (C-X-C motif chemokine receptor 3)
- PPP2R5A (protein phosphatase 2 regulatory subunit B'alpha)
- ZNF839 (zinc finger protein 839)
- AK2 (adenylate kinase 2)
- PTPRF (protein tyrosine phosphatase receptor type F)
- MBNL1 (muscleblind like splicing regulator 1)
- RBM34 (RNA binding motif protein 34)
- ZPBP (zona pellucida binding protein)
- UBR5 (ubiquitin protein ligase E3 component n-recognin 5)
- BRF1 (BRF1 general transcription factor IIIB subunit)
- ZNHIT1 (zinc finger HIT-type containing 1)
